Organism: Mus musculus
Source: BioGRID ORCS
Library: Brie (mouse) (CRISPRn, knockout, Cas9)
Format: Pool, phenotype screen
Genes scored: 19672
Analysis: MaGeCK
Hit criterion: Score.2 (p-Value) < 0.0005
Study: Kim B (2019), PMID 31038839

Hits (10):
- Ugt1a9 (UDP glucuronosyltransferase 1 family, polypeptide A9): MaGeCK Score 2.54e-05
- Or2w6 (olfactory receptor family 2 subfamily W member 6): MaGeCK Score 7.63e-05
- Krtap2-4 (keratin associated protein 2-4): MaGeCK Score 0.000127
- Ugt1a7c (UDP glucuronosyltransferase 1 family, polypeptide A7C): MaGeCK Score 0.000178
- Dcps (decapping enzyme, scavenger): MaGeCK Score 0.000229
- Kcna6 (potassium voltage-gated channel, shaker-related, subfamily, member 6): MaGeCK Score 0.00028
- Fgr (FGR proto-oncogene, Src family tyrosine kinase): MaGeCK Score 0.000331
- Zfp318 (zinc finger protein 318): MaGeCK Score 0.000381
- Vmn2r35 (vomeronasal 2, receptor 35): MaGeCK Score 0.000432
- Hmox2 (heme oxygenase 2): MaGeCK Score 0.000483

Screen: Microglia essential genes in BV-2
CDr20- cell populations indicate KO of the gene results in loss of microglia as measured by the CDr20 fluorescent reporter
Cells: BV-2 (Microglial Cell Line)
Setup: Timecourse, 9 Doublings
Phenotype: protein/peptide accumulation
